Organism: Mus musculus
Source: Enrichr library Gene Perturbations from GEO
Set type: genes differentially expressed after knockdown, knockout, mutation or overexpression of the named gene
Resource: http://www.ncbi.nlm.nih.gov/geo/

Up-regulated or higher (321):
S100a16, 9130019P16Rik, Gde1, Alas2, Epb41l3, Bex4, Pilra, 9230104K21Rik, Nrbp2, AY512938, Abhd3, Ablim3, Oxsr1, Mapk10, Sema3g, Efhc1, Bmp7, Plin4, Galk2, Cox6b2, Gramd1c, Sri, Plpp6, 5730403I07Rik, AW061096,
Marveld2, Tnni1, Mapre2, Hey2, Sfrp2, 4921515E04Rik, BC048507, Mov10l1, 6720477C19Rik, Tex11, Ganab, Lacc1, 2610202C22Rik, Popdc1, Lockd, Gm11627, Nol3, Inafm2, A330106F07Rik, Tnfsf12, Chd3, LOC100504952, GM2818, Kdm4c, Irx3,
Selenon, Commd6, AU020206, Cacna2d3, H2bc22, Kpna7, Pwwp3b, Arrb1, Rhov, Proca1, Tmem98, Kif22, Cfap300, 6430537K16Rik, Khdrbs3, Irx5, Ccdc69, Cxcl15, Tpd52l1, Adamts7, Mt1, Ms4a4d, 4933431K23Rik, 2810427A07Rik, Ppp1r1a,
6230400D17Rik, Cox6a1, Grk5, Defa24, Klhl36, 1700016H13Rik, Ftcd, Alpl, Trp53inp2, 4921523L03Rik, Abhd8, Myh7, Bbs5, Aldh1b1, Prdm16os, Pip5k1b, Hmgn3, Tomm40l, Pygl, Myh7b, Hmgcs2, Prps2, Atf5, Kcnq1ot1, Hlf,
Dynlrb2, 4833417J20Rik, 4930560O18Rik, Tead2, A930002H02Rik, Scn10a, Il20rb, Hcfc1r1, Cstb, Nkd2, C87487, Adipoq, Ddx3y, 5830406C21Rik, Gm4988, Cers2, Cacna1g, Etfbkmt, Tox, Pgap3, Nanog, Meak7, Frem1, Prkag3, Cyp27b1,
Rap1gapos, Tdrd1, Acot1, Slc44a3, Ccdc201, Tbl1x, Cubn, Pdk3, Adamts6, Sdr16c6, Klf10, Gm11266, Slc49a4, Ccdc107, Kdm5d, Cnn1, Henmt1, Nup42, Igfbp6, Lin37, Tnip2, Fasn, Myl6b, Ear12, Slc25a23,
Pipox, D8Ertd107e, Tusc1, Cox8a, Hpf1, Tsr2, Gbp10, Timp4, Cabcoco1, Tmem35a, 2010300F17Rik, Oplah, 9530006C21Rik, A330075M08Rik, Eif2s3y, Tor1a, Ucp1, Proser2, Tubgcp6, Higd1c, Stbd1, Hoxa1, Ces1d, Pld1, Gpm6a,
Slc25a5, Plcd3, Cacna1c, Pcdhb21, Hsh2d, Septin6, Hnmt, Cadm4, Cd69, Cyp2d12, Klk1b9, Blvrb, 3830403N18Rik, Cmbl, 4930579G24Rik, Lrrc74b, Gm5547, Fkbp2, Tmem51, C3, Tgm2, Hmgb4, A430088P11Rik, Zfp809, Efnb3,
4930566F21Rik, D230044B12Rik, Arhgap39, Cntnap1, Ckb, Rassf9, Pcdhb17, Slc35f1, Fbn2, Kcnip2, Ap1g2, Cidea, Myl9, Acta2, Bambi, Xdh, Pcdhb20, Fbxw19, Gk, Pde4d, GM19310, Gvin5, Ifi44, Gbe1, Rsl1,
Ppm1e, AI596198, Rbbp9, Dpcd, 3100003M19Rik, Prm1, Ccdc32, 1700008F19Rik, Jazf1, Abhd6, Pgam1, Timp1, Pcdhb22, Hacd2, Naxe, Rimkla, Vamp8, Adig, 5430416G10Rik, Brme1, 9330171B17Rik, Cpt1a, Xlr3b, 4931432P07Rik, C77097,
Eeig1, Paox, Aox1, Saa2, Kcne1, Arpc1a, Gsta4, Maob, Stat5a, Mical1, Pacrgl, Cpvl, Irx4, Ush1c, Micall1, Ptgds, Spata1, Kcnq1, Gsg1l, Sftpc, Uty, Stk31, D630030B22Rik, Nudt18, Khdc1a,
Cdkn2a, 2010002M09Rik, BB144871, Hmg20b, Airim, Cyp39a1, Prpf40b, Cited1, Mmd, 2310030G06Rik, Parp16, Grhpr, Csrp2, Phactr2, Dubr, Hoxaas2, Arhgap36, Zfp513, Tspyl4, Dcaf12l1, Zfp653, Grm8, Clic3, Nmrk2, Zfp458,
Xpo6, Iqub, Atp6v1g2, AI451250, Kpna2, Mfge8, Ccl21a, Gm6756, 1810013A23Rik, 9530001P21Rik, Sh3kbp1, Sdsl, Rnu7, Rhd, Wif1, 2210016H18Rik, Syde1, D10Wsu159e, Slc9a7, Pirt, Ccnk

Down-regulated or lower (279):
Prdm6, Acta1, Mpped2, B230214N19Rik, Myl1, Hspb6, Rag1, 6720475M21Rik, Ifna2, Adam19, Slc16a6, Tcap, Fitm2, Slc22a1, Corin, Cdcp1, Enkur, Zfp518a, Gm3916, Amz1, Vamp7, Xist, Barx2, 6330525I24Rik, Trmt5,
Rpl3l, Cd3d, Hspa1l, D12Ertd208e, Setdb2, Nppc, Ackr3, Spta1, Dydc1, LOC100049077, Ppif, Kif1b, Lrrc3b, Klhl41, 1700096K18Rik, Eif2s3x, AU021760, Mreg, Ptgdr2, Kcnk7, Ppp1r3c, Ung, Mtfp1, D19Ertd409e, Igkv1-135,
Lrrc26, Twf2, Hrc, Csrp3, Cd163, Asb12, Ftx, 1700025G04Rik, Gatm, Trim54, Neb, Gap43, Angpt1, Trhr2, Ctss, LOC665506, Mylk4, Rdh7, Prdm8, Nrros, Rgs10, Esm1, Otud1, Klhl40, A930018M24Rik,
Pde7a, Pdk4, Lmntd1, Mttp, Yipf7, 2010001K21Rik, Kif26b, Kcnd2, Tmem163, Slc30a8, Nbeal1, Slc25a31, GM19773, LOC100505066, Hectd2os, LOC102638080, Nppb, Smco1, Dars1, C1qa, Inpp4b, Prss16, Grm1, Fezf1, Intu,
Pm20d2, Mrc1, Pacrg, Ppbp, Tex12, Mybpc2, Mesp2, Nkpd1, Dusp18, Gm2223, Fmnl2, Ret, Or2bd2, Acyp2, Slco5a1, Gnl3, Cd3g, Ccnj, Gpr84, Ptpn3, 2310035P21Rik, Abcb4, Unc5cl, Spsb4, 2310002L09Rik,
Tmod4, Xlr4c, Atp6v0e2, 6720475J19Rik, Pla2g4a, Clec3b, Cmtm8, Mybphl, Nppa, Cox7a1, Mcm2, Lmod2, 6330436F06RIK, Mapt, Erdr1x, C1qb, Myl7, Cd68, Egr3, 5530400C23Rik, Pf4, Homer1, AU019157, Il18r1, Dusp1,
Gm10336, D730005E14Rik, Ifna4, Prss39, Lhx4, D17Ertd165e, Myl4, Alox5, Alox5ap, Hhatl, Gm829, LOC381765, Ankrd23, Lrrc2, 4930429F24Rik, Ckmt2, Fras1, Tecrl, Asb14, Limch1, Lad1, Snhg14, Klc3, C1qc, Rims4,
5830443J22Rik, Grik4, Acss1, Lyve1, Kdm4d, Adgre1, 4921506L19Rik, Ccl12, 9530019H20Rik, 8430437O03Rik, Rcan1, Oip5os1, 2810471M01Rik, Asb15, Tssk3, F13a1, Hamp, LOC100502835, Lpin1, Mapkapk5, Asb5, Rara, Mefv, Ppp1r17, Tppp3,
Ldlrad3, 5730493B19Rik, Lrcol1, Ndrg4, Krt222, Cdx1, Rrp12, LOC100503146, Apon, Rtl3, Ift122, Slco3a1, Adprhl1, Hk2, Kcnj3, Trabd2b, Smim1, Otos, Mex3b, Folr2, Ccn2, Slc7a1, Rrs1, Myl12a, Smim3,
Grk1, Pitx2, Best2, GM19346, Myb, Pbdc1, Mcm5, LOC100504348, Wnt2b, Tmem54, Mlana, Nrap, LOC100504128, Tgfbi, Dkk3, Fam81a, Tram1l1, Fbxw7, Stard10, Zdhhc19, Atp1a2, Rhobtb1, Zwilch, Cavin4, Aurkc,
Ttc12, Lamb3, LOC100504837, Zfp119b, 1010001I08RIK, Sln, H2-T3, Serpinb6b, Gm5602, B230114P17Rik, Ggt7, Dnajc12, Usp24, 9430013L14Rik, Kdm6a, Art1, Iigp1, Gabrb1, Myot, Rxrg, Ryr3, Arhgap20, Klhl23, Bmp10, Clec4n,
Avil, Tceal7, Zswim6, Me1

Gene list: MIR1-2 KO mouse GSE7333 sample 825
Study: GSE7333
